Organism: Homo sapiens
Source: Enrichr library L1000 Kinase and GPCR Perturbations
Set type: genes differentially expressed after knockdown, knockout, mutation or overexpression of the named gene
Resource: https://clue.io/

Up-regulated or higher (300):
ACTL7A, ACVR2A, ADARB2, ADGRF1, ADIPOR1, ADORA1, ADRA1D, ADRA2C, AFF2, AGAP2, AGPAT4, AKAP10, AKAP4, ANXA2P2, APEX2, APPL2, ARSD, ASAH1, ASCC3, ASCL3, ASH1L, B9D2, BAZ2B, BET1L, BHLHE40,
BMP6, BRD8, C1orf116, C22orf31, CA5BP1, CABP2, CACNA1A, CACNA1G, CADM4, CAMK1G, CANT1, CARD14, CARS1, CBARP, CC2D1A, CCAR2, CCDC70, CCDC90B, CCNA1, CCZ1, CDH20, CDR2, CDX4, CEP164, CFAP74,
CGREF1, CHRNA4, CHRND, CIRSR, CLDN14, CNTFR, COG2, COLQ, COPS5, COQ8B, COX7A2L, CRACDL, CRTC1, CRYBB3, CRYBG2, CSF2RA, CSNK1G1, CST8, CTAGE11P, CYTIP, DDX10, DDX4, DDX49, DIAPH2-AS1, DLGAP1,
DOCK6, DTX2, DUX4L8, EEIG1, EIF2B5, EIF3M, EPB41L4A-DT, ERCC2, ESRRG, FAIM, FBXO24, FGF21, FGF8, FLJ13224, FN3K, FNDC11, FOSL2, FOXD3, FSCN2, GABPA, GALR2, GCHFR, GLRB, GNAI1, GNG10,
GNRH2, GP1BB, GPR27, GPR37L1, GPR68, GRIK5, GRIN1, GRIN2B, GRIN2D, GRN, GUCA1A, GUCY2F, H1-1, H2AC18, H2AP, H4C7, HAS1, HCG9, HCN2, HCRTR1, HDAC2, HDLBP, HES2, HOXA6, HOXB9,
HOXD9, HRC, HS3ST3B1, IGF2-AS, IGLL1, IKZF4, INSIG1, INSL3, INSL6, IRGC, JAM2, KCNH1, KCNJ10, KCNJ9, KCNQ1DN, KCNQ4, KIR2DL3, KLC2, KLK14, KMT2D, KRT17, LAMA1, LCN1, LCOR, LGI2,
LMX1B, LOC100131532, LOC440792, LRIT1, LRRC14, MACF1, MADD, MAFK, MAP3K3, MAP3K8, MAP6D1, MAP7D1, MAU2, MBD5, MCHR1, MCOLN1, MED16, MEF2D, MGAT4B, MIP, MMP16, MOSPD2, MRNIP, MRPL40, MTG1,
MTHFR, MTNAP1, MYBPC2, MYH13, NAA11, NAPG, NCAM2, NCOR2, NECTIN1, NFIL3, NFRKB, NGB, NOP16, NOTCH3, NOVA2, NPRL3, NR3C1, NXPH3, OGDHL, OPN1SW, OR2F1, OSBP2, P2RX3, PABPC1, PAGE1,
PAQR6, PCDHA5, PDE9A, PDIA4, PDZD7, PGAP2, PGK2, PHF21A, PLA2G1B, PLEKHA8P1, PLEKHG3, POM121L2, POU3F3, POU6F2, PPP1R37, PPP2R5A, PPP6R2, PPY2P, PRKCZ, PRSS50, PSMB4, PSPN, PXDC1, RAB2A, RAI1,
RAPSN, RARB, RBP3, RBP4, RFX1, RND3, RNF31, RORA, RPIA, RPL7, RS1, SCN2B, SCNN1D, SETD5, SIGLEC5, SIGLEC9, SLC18A3, SLC25A17, SLC25A38, SLC26A1, SLC38A12, SLC6A11, SLC6A7, SOX1, SPP1,
SQSTM1, SRC, SSTR5, ST8SIA2, STEAP4, SUPT20H, SUSD6, SYNGR1, TAF7L, TEX11, TEX13A, TEX28, TGFA, THAP3, TMEM63A, TNFRSF14, TNXB, TOMM22, TONSL, TP73, TPM1, TRAPPC6A, TSC22D3, TSKS, TSPAN15,
TTLL7, TTTY14, UAP1, USP29, UTY, VNN3P, VPREB1, VPS11, VPS16, WASL, WIPF2, YIPF2, ZBTB14, ZBTB24, ZBTB7B, ZER1, ZFTRAF1, ZIM2, ZNF292, ZNF335, ZNF440, ZNF614, ZNF839, ZPR1P1, ZXDC

Down-regulated or lower (300):
CENPB, SLC35B1, ZMYM2, PCMT1, SGCB, CNTN1, MAGEB1, FBL, CHMP4A, CELA3A, ZNF157, ETV2, KRAS, SLC75A1, MAP4K5, HTR1A, ZNF154, PCDHGA11, CLIP1, ARID3B, AIPL1, PSMC2, AOX1, USP49, ZNF609,
MYRF, PRPH, LOC100506168, CDC14B, G6PC2, SOS2, KCNA4, GNL1, TMLHE, FAM186A, PCBP2, RPS10, H2BC12, OR5I1, COL4A3, CCDC87, APEX1, IL3, REG1CP, P4HB, SMR3A, IFNA4, NTNG1, ACACB, TEX13B,
AGFG1, LRRC75B, HMGN5, PRKCD, TATDN2, IFNA7, GNL3LP1, MED24, GIPC2, LIMA1, REM1, ZCCHC8, LOC284244, SLC13A1, COL11A2, LCMT2, PSMD11, C8B, PGM5, HGH1, OR10H3, FBXO40, C13ORF41, NCOR1, MPP3,
RPL13A, ISCA1, TADA2A, IGSF9B, CHD1L, GAPDH, ZNF780B, ZNF24, CAMKMT, SNRPA, AP1S1, CERT1, HNRNPUL2, APOC4, ADIPOQ, KIFC1, CPA2, ZSWIM1, DLD, SLC17A4, SRSF5, ADH5, EPM2A, SORBS3, MLEC,
MRPS2, BLTP3B, PHLPP2, ESS2, STAT5B, TMED10, IL4, PTGS2, USP39, PTPN7, RHOBTB2, OLAH, RPS18, POLDIP3, MICALL2, URB2, INPP5E, LOC51145, GIMAP6, MRPL58, KHK, ANKRD34C, FGF2, MS4A5, CEP152,
MAML3, RRP8, THRB, PPP5C, SLC4A8, IFNA14, AP2S1, LOC100131510, FSHB, F2RL3, FANCG, SPACA1, TCF3, SLC19A2, IFNA10, GAPVD1, OR11A1, FNDC4, RDH16, PNLIP, TBR1, TAAR3P, LINC00652, KLHL18, NAAA,
RNASEL, C1QL1, MKS1, NOP14-AS1, NF1, GTF3C2, LRRFIP2, NDUFS2, SOCS3, GPR50, ZNF197, PPIA, FLCN, RPL17, DRG1, NCKAP1L, PIGP, UTP3, TRABD, STAG3L4, TRMT13, PSMG2, PSME1, GPR135, TEX12,
C9orf78, KRTAP4-7, CTNNAL1, FIP1L1, CPS1-IT1, FLJ11710, C1R, N4BP2L2-IT2, MERTK, ARHGEF2, RASGRP2, LRRC40, NSUN7, RASAL2, SUOX, GP6, MYO3A, AKAP13, CDH8, ZBTB5, URGCP, RFX3, DAZAP1, DMC1, LOC79999,
ITGA7, LRRC37BP1, OR1A1, HIRA, CCT2, CENPF, DUSP14, BIRC2, SHMT2, NIN, HERC3, CCL25, SENP2, LRRC41, MYO1C, EIF4G1, H2BC12L, PLSCR1, NECTIN3, RPL3, R3HCC1, CHRNB3, CRYZ, ZMYM4, MTERF4,
GINS1, PGRMC1, NIPBL, MBL2, GAS8-AS1, CYP2C9, LINC00574, MMD, SRD5A1, AMT, TIAM2, ALDOC, LOC647070, F10, ATG9A, DIS3, PRSS1, WNT10B, RPL13, AMPD3, TIPRL, DCAF13, CDKN2B, ACAT2, POLM,
RPL32, PPIL2, PSMC3, TRAF2, TMT1A, DIABLO, EEF1A1, PRO2012, GABRA4, DDX17, MAGEB3, PROC, RBM28, LOC441601, HNRNPD, NT5DC2, C4BPA, P2RY4, CCDC28B, SHCBP1, TMEM109, SHPK, CAPN10, DNM1, ADGRA2,
OPRM1, MPHOSPH9, TNFRSF11A, AP3B1, HPR, NUFIP1, MTREX, SLC16A7, CCDC88A, KNG1, TRAV8-3, PRLR, SCUBE3, FABP2, SETD4, CCL16, CEP72, TPI1, TECTA, CISD1, SUPT6H, NOX3, RNF41, SMC1A, C8A

Set: NPSR1 knockdown 96h MCF7
